# prasterone-6474

Organism: Homo sapiens
Source: Harmonizome dataset CMAP Signatures of Differentially Expressed Genes for Small Molecules
Set type: small molecule perturbation
Association: gene-small molecule associations by differential expression of gene following small molecule perturbation
Measurement: gene expression by microarray

Increased expression (99):
EGR3, C1QL1, DDIT3, HBS1L, FCGR2C, PDE4DIP, LINC03124, LRRN3, TNFAIP3, S100A8, ATP6V0A2, AIF1, IFIT1, CLIP1, NUP98, BMP1, TTC38, NUDT7, ICA1, CNOT4, ANGPTL2, SUGP1, CILP, ARID4B, SAG,
TMEM120B, NOD1, FPR3, INHBE, NF1, CTNS, CRMP1, VPS13D, PGGHG, PTHLH, TGM2, CDK18, MAGEA8, HMOX1, FCN1, NR3C1, MAFF, DCAF11, TRADD, TRIM2, ATP10B, TRIM36, KCNMA1, QSER1, CUL2,
SEMA3F, MAPKAPK2, ABHD6, DGCR8, CLGN, GALC, CHRNA3, HEY2, LAIR1, SERPINA5, LIN7A, ALDH1L1, MVD, GRIP2, AREG, DNAJB12, ZFTRAF1, NSUN7, MAL, SOS1, PYCR3, CD84, PTGDS, ARTN, PITX1,
SOX9, ACTN2, FGD1, MAP2K2, MANBA, POPDC3, MYBL1, SGSM3, KMT5A, KAZN, MAPT, COMT, INSIG1, PRIM2, SLC24A1, PIK3IP1, OAS3, OASL, NKX3-2, PARVA, PPP4R3A, SRSF1, CHRNB2, CHAC1

Decreased expression (97):
- ABHD4 (abhydrolase domain containing 4, N-acyl phospholipase B)
- ABI3BP (ABI family member 3 binding protein)
- ADAM2 (ADAM metallopeptidase domain 2)
- ADM (adrenomedullin)
- APBA3 (amyloid beta precursor protein binding family A member 3)
- ARC (activity regulated cytoskeleton associated protein)
- ARHGEF26 (Rho guanine nucleotide exchange factor 26)
- ASPN (asporin)
- B3GALT4 (beta-1,3-galactosyltransferase 4)
- CACNA1H (calcium voltage-gated channel subunit alpha1 H)
- CCNT1 (cyclin T1)
- CCZ1B (CCZ1B vacuolar protein trafficking and biogenesis associated)
- CIDEC (cell death inducing DFFA like effector c)
- CINP (cyclin dependent kinase 2 interacting protein)
- CLDN17 (claudin 17)
- CLN6 (CLN6 transmembrane ER protein)
- CYP1A1 (cytochrome P450 family 1 subfamily A member 1)
- DDX43 (DEAD-box helicase 43)
- DNAJC28 (DnaJ heat shock protein family (Hsp40) member C28)
- EEF2KMT (eukaryotic elongation factor 2 lysine methyltransferase)
- EXD3 (exonuclease 3'-5' domain containing 3)
- FAM186A (family with sequence similarity 186 member A)
- FBXO31 (F-box protein 31)
- GCHFR (GTP cyclohydrolase I feedback regulator)
- GLS2 (glutaminase 2)
- GMEB1 (glucocorticoid modulatory element binding protein 1)
- GRPR (gastrin releasing peptide receptor)
- H1-4 (H1.4 linker histone, cluster member)
- H1-5 (H1.5 linker histone, cluster member)
- H2BC10 (H2B clustered histone 10)
- H3C11 (H3 clustered histone 11)
- HCFC2 (host cell factor C2)
- HSD17B1 (hydroxysteroid 17-beta dehydrogenase 1)
- HSPA1L (heat shock protein family A (Hsp70) member 1 like)
- HSPB6 (heat shock protein family B (small) member 6)
- INF2 (inverted formin 2)
- IPO8 (importin 8)
- LHX1 (LIM homeobox 1)
- LOC100131532 (uncharacterized LOC100131532)
- LRRC61 (leucine rich repeat containing 61)
- LY6D (lymphocyte antigen 6 family member D)
- MAP3K2 (mitogen-activated protein kinase kinase kinase 2)
- MAP3K20 (mitogen-activated protein kinase kinase kinase 20)
- MCTP1 (multiple C2 and transmembrane domain containing 1)
- MECR (mitochondrial trans-2-enoyl-CoA reductase)
- MED31 (mediator complex subunit 31)
- MPI (mannose phosphate isomerase)
- MYO1F (myosin IF)
- NACA2 (nascent polypeptide associated complex subunit alpha 2)
- NALF1 (NALCN channel auxiliary factor 1)
- NDE1 (nudE neurodevelopment protein 1)
- NLGN1 (neuroligin 1)
- NLRX1 (NLR family member X1)
- NOCT (nocturnin)
- NPFFR1 (neuropeptide FF receptor 1)
- NRSN2 (neurensin 2)
- OPRPN (opiorphin prepropeptide)
- OR2F1 (olfactory receptor family 2 subfamily F member 1)
- PADI1 (peptidyl arginine deiminase 1)
- PAIP2B (poly(A) binding protein interacting protein 2B)
- PBOV1 (prostate and breast cancer overexpressed 1)
- PDE6C (phosphodiesterase 6C)
- PKD1L1-AS1 (PKD1L1 antisense RNA 1)
- PPT2 (palmitoyl-protein thioesterase 2)
- PRDM14 (PR/SET domain 14)
- PRSS50 (serine protease 50)
- RAB3IL1 (RAB3A interacting protein like 1)
- RAC3 (Rac family small GTPase 3)
- RAPSN (receptor associated protein of the synapse)
- RNF19A (ring finger protein 19A, RBR E3 ubiquitin protein ligase)
- RPAP2 (RNA polymerase II associated protein 2)
- RPL13P5 (ribosomal protein L13 pseudogene 5)
- SCGB2A2 (secretoglobin family 2A member 2)
- SCUBE2 (signal peptide, CUB domain and EGF like domain containing 2)
- SECTM1 (secreted and transmembrane 1)
- SFRP5 (secreted frizzled related protein 5)
- SIGLEC15 (sialic acid binding Ig like lectin 15)
- SLC17A2 (solute carrier family 17 member 2)
- SLC4A8 (solute carrier family 4 member 8)
- SULT1B1 (sulfotransferase family 1B member 1)
- SUZ12P1 (SUZ12 pseudogene 1)
- TIGD6 (tigger transposable element derived 6)
- TMEM209 (transmembrane protein 209)
- TMPRSS4 (transmembrane serine protease 4)
- TRABD (TraB domain containing)
- TRMT9B (tRNA methyltransferase 9B (putative))
- TRPC5 (transient receptor potential cation channel subfamily C member 5)
- TSPAN1 (tetraspanin 1)
- TTLL1 (TTL family tubulin polyglutamylase complex subunit L1)
- TUBB2B (tubulin beta 2B class IIb)
- UBE2NL (ubiquitin conjugating enzyme E2 N like (gene/pseudogene))
- URM1 (ubiquitin related modifier 1)
- USP27X (ubiquitin specific peptidase 27 X-linked)
- WDR4 (WDR4 tRNA N7-guanosine methyltransferase non-catalytic subunit)
- WDR62 (WD repeat domain 62)
- ZDHHC14 (zDHHC palmitoyltransferase 14)
- ZNF506 (zinc finger protein 506)
